Generation Knockdown Ac093323 Lung GSE115659 1
Homo sapiens, Enrichr library RNAseq Automatic GEO Signatures Human

Study: GSE115659
Set type: genes differentially expressed between conditions of a GEO RNA-seq study

Up-regulated or higher (250):
DYNC2H1, TAF15, CEP120, PTPN4, HEATR1, SPOP, TIMM44, LRRC8D, STK4, COA6, PLPP6, HSPB6, ANK2, ZNF267, DYNAP, SECISBP2, CAD, RPS10-NUDT3, COX7A2L, SYBU, PDCD4, MEIS1, NR1D2, TAF9, UBE2L6,
ZNFX1, KDM1B, PDCD11, PHC1, ZNHIT6, TAF1, PTHLH, GADD45B, C2orf42, NUDT4P2, SYNE1, PKP4, HS3ST3A1, RP11-9J18.1, PPWD1, NEK1, CCDC59, FAM231D, GXYLT2, ODAD4, ITSN2, SETD5, MRPS30, SNAPC1, SIKE1,
RBMS3, SIRT5, YAE1, MTCO1P12, CHD7, FAM222B, HMGA2, MAP2, LRPPRC, MT-ND3, MKNK2, PFDN2, S100A11, TPM4, PROSER1, SLC35D2, UBXN1, SOWAHC, TOB2, ZNF280C, ODF2, SARS1, RIOX2, RTL8A, F2RL2,
COL3A1, DUSP6, RIOK1, SPEF2, UTRN, URI1, CEP83, ZFYVE9, EIF4EBP1, TCF7L2, AC005077.14, ANP32B, TRIM14, ICA1, NOC3L, RAB39B, GFPT1, SNURF, KLF13, ARHGEF28, NEU3, FERMT2, PIP4K2A, SLC25A32, MPLKIP,
MAGOH, DUS2, MYC, ABHD10, CWC27, MARK3, PLCB4, LDLRAD3, TRAK2, MT-ND4, COX10, TP53, HAX1, IFITM3, SMIM20, LONP1, DENND4A, ABHD14B, FJX1, BLCAP, ARMC3, PAK1IP1, FRA10AC1, EPRS1, ISCU,
STK40, EMP1, MIX23, UBR2, SGTB, CDC37L1, HES7, FAM27E3, CCNY, ZNF391, RP11-496H1.1, GTF2H1, MAK16, AREG, EPG5, ZCCHC9, TMA16, MED8, GLTP, RP11-123K3.4, STK32C, USP8, KATNB1, GLS, ZCCHC3,
PYGB, THAP1, TCEA2, PUM3, STRBP, NSMAF, TOP1MT, RP4-706A16.3, MAP2K5, DOCK10, ENOX1, PTPN13, STX18, C1DP1, MT-CO2, CTD-2331H12.8, PYCR2, FBXL20, TSPYL4, HYCC2, RP4-669L17.8, PRR16, RO60, RAP1GAP2, BCAN,
RPIA, SAXO4, CDK6, SLC6A15, POLR1G, FST, BTF3L4P2, MRPS31, ZHX1-C8orf76, HEATR6, NOB1, SLC1A5, RP11-495P10.9, RGS16, ZNF512, ATXN2, SNAPC5, TTPAL, C19orf48P, IGF2BP2, MIA3, EIF1B, TOP1, TCEAL4, CDC42EP2,
RGS10, DNAJC12, ATXN7L3B, ZFP90, KCNG1, NR1H2, IFITM2, DNAJA3, FABP6, NUDT4B, LENG9, NR2C2AP, MORN1, TSEN15, HSPA9, ALG1L13P, TTC17, HECW1, CCNJ, FYCO1, BTF3L4, SUPV3L1, SRRD, UAP1, ANKRD13B,
CALB2, TXLNG, TGFBR2, ITPR1, GPR65, NDUFAF2, NAT10, PARP8, RNF125, PFN2, SDAD1, SNCG, IARS1, C2orf69, TXNIP, SRI, FAM156B, BOD1, ZNF711, ZFP62, OSBPL8, ZFP69B, BCAT2, ZBTB45P2, TFE3

Down-regulated or lower (250):
AACS AC007192.4 ACAT2 ACOX2 ADAM9 ADISSP ADPGK AKAP12 ALKBH5 AMMECR1 AP1S1 APOL2 AQP3 ARF3 ARHGAP1 ARHGAP19 ARL2BP ARL4C ARSJ ATAD1 ATG2B ATP6AP2 ATP6V1C1 BAZ2A BCL2L12
BICD2 BIN1 BLMH BPNT2 BSCL2 C5orf15 C5orf22 CARD6 CCDC69 CD59 CD9 CDC50A CEP43 CEP85 CHMP1A CHST12 CLDND1 COL1A1 CPEB4 CRLF2 CTD-2311M21.2 CXCL14 CYP1B1 DAG1 DDX11
DENND11 DEPDC1 DIO2 DIRAS1 DNER DR1 DROSHA DSEL DSG2 DSTYK DTD2 DYNLT3 E2F8 EFNA1 EFNB3 EFR3A EIF2AK1 ELOVL5 EMSY ERO1A ERO1B ETNK1 FAM117B FAM3C FAM47E-STBD1
FBXO21 FGFR3 FGFR4 FMR1 FNIP2 FRS2 GAL GANAB GAS1 GBA1 GJC1 GM2A GNAI1 GOLGA3 GOLPH3 GPC4 GTF2A1 GXYLT1 GYS1 H2AZ2 HIF1AN HILPDA HIPK2 HMGCS1 HSPA2
HTR1B HYAL1 IFNGR2 IFRD2 IGF2BP1 IGFBP4 IREB2 JAZF1 KATNAL1 KCTD2 KCTD9 KLHL15 KLHL4 KLHL42 LATS2 LGMN LGR4 LHFPL2 LNPEP LRP4 LUC7L2 MBOAT2 MECP2 MEF2C MIGA1
MMP15 MOB1A MORF4L1 MSN N4BP2 NAA16 NAB1 NACC2 NCEH1 NCS1 NEK7 NEU1 NFATC2IP NID1 NPTX1 NR4A3 NTN1 PANK3 PARD6G PDE4D PDIA4 PDXDC1 PELI3 PERP PGGT1B
PHTF2 PLA2G15 PLEKHB2 POFUT4 POLD3 PPP3CA PPP6C PRKACA PRKAR1A PRMT6 PRUNE2 PRXL2A PTGS2 PTPA PURA PYGL QPCT RAB15 RAB1A RAB4A RASSF4 RASSF7 RAVER2 RBM47 RBPJ
RCN1 RDH11 RGS4 RIPK1 RNF144A RNF145 RNF34 RNF38 RP11-468E2.2 RP11-96O20.4 RP11-977G19.10 RPRD1B RRAGA RUBCN RWDD4 SAR1A SASS6 SAT1 SBNO1 SCD SEC23A SEPTIN2 SFT2D2 SHISA5 SHQ1
SIRT1 SLAIN2 SLC25A24 SLC25A30 SLC25A40 SLC2A8 SLC30A3 SLC31A2 SLC35G2 SLC9A6 SMC1A SNCA SOAT1 SOX9 SPART SPC25 SPCS3 SPRED1 SRPRA STAT5A STIMATE TACC1 TDG TFDP1 TGFBR1
TMED10 TMEM167A TMEM64 TMOD3 TMTC3 TNFRSF19 TOMM20 TP53I11 TRIAP1 TRIM23 TRIM24 TSPAN14 TTL TTYH3 TUBA1C TUBB2B UBXN2B ULBP2 USP37 VOPP1 WDR6 XPNPEP3 ZBTB18 ZBTB34 ZDHHC7
